CPC005 A375 24H-penicillic acid-10.0
Homo sapiens, Enrichr library LINCS L1000 Chem Pert

Set type: genes differentially expressed after treatment with a drug or compound
Resource: https://clue.io/

Up-regulated or higher (92):
AASS ABCA1 ABCA5 ADCY2 ADSS2 AGRN AKT1 ALDOB ALDOC AMZ2 ANK1 ANKRD12 AP1S1 APOE B3GALT1 BCL7C BNC2 CACNB2 CARTPT CASKIN2 CCND2 CD36 CD3G CD81 CDC42EP1
CDHR1 CDKN2D CELSR3 CEP97 CIZ1 CLN3 CNMD CNOT4 CTF1 DCAF11 DCUN1D4 DDB2 DDX60 DOCK9 DTL EDA EI24 EP300 ERAP1 ERGIC3 ERLIN1 FBXO24 FBXO9 FUBP1 FUT1
GCAT GDF10 GOLGA2 IGFBP1 KIF17 KLHL21 LDAH LDHC LOC100508797 MISP NPEPL1 NR0B1 NR0B2 NR1H2 NRG1 ODR4 P4HA2 PCCB PMM2 PODNL1 POLD4 POLR1HASP PPP2R5D PTK2B REEP4
RHOV SMC1A SYNGR3 TEX41 TMEM258 ZNF839 ZNF84 ZNF93 ZNHIT1 ZNRF4 ZP2 ZPBP ZRSR2 ZSCAN12 ZSCAN16 ZYX ZZEF1

Down-regulated or lower (48):
- ACO2 (aconitase 2)
- AHCYL2 (adenosylhomocysteinase like 2)
- ALDH6A1 (aldehyde dehydrogenase 6 family member A1)
- ALDH7A1 (aldehyde dehydrogenase 7 family member A1)
- ANKRD34C (ankyrin repeat domain 34C)
- ATP2B2 (ATPase plasma membrane Ca2+ transporting 2)
- AUP1 (AUP1 lipid droplet regulating VLDL assembly factor)
- BCL2 (BCL2 apoptosis regulator)
- BPESC1 (blepharophimosis, epicanthus inversus and ptosis candidate 1)
- BPHL (biphenyl hydrolase like)
- CASP1 (caspase 1)
- CCNC (cyclin C)
- CD7 (CD7 molecule)
- CDC14B (cell division cycle 14B)
- CEP85 (centrosomal protein 85)
- CIZ1 (CDKN1A interacting zinc finger protein 1)
- CLTA (clathrin light chain A)
- COPS7B (COP9 signalosome subunit 7B)
- COPS8 (COP9 signalosome subunit 8)
- CR2 (complement C3d receptor 2)
- DCTN5 (dynactin subunit 5)
- DNAH3 (dynein axonemal heavy chain 3)
- FAM120A (family with sequence similarity 120 member A)
- FASTKD1 (FASTK mitochondrial RNA regulator 1)
- FOXN2 (forkhead box N2)
- FTSJ1 (FtsJ RNA 2'-O-methyltransferase 1)
- GRWD1 (glutamate rich WD repeat containing 1)
- HNF4A (hepatocyte nuclear factor 4 alpha)
- HSP90AA1 (heat shock protein 90 alpha family class A member 1)
- HUNK (hormonally up-regulated Neu-associated kinase)
- IL1R1 (interleukin 1 receptor type 1)
- L1CAM (L1 cell adhesion molecule)
- LARP1 (La ribonucleoprotein 1, translational regulator)
- LYST (lysosomal trafficking regulator)
- MTCL1 (microtubule crosslinking factor 1)
- NR2E3 (nuclear receptor subfamily 2 group E member 3)
- NUDT7 (nudix hydrolase 7)
- NUP153 (nucleoporin 153)
- PLEKHH3 (pleckstrin homology, MyTH4 and FERM domain containing H3)
- PNLIPRP2 (pancreatic lipase related protein 2 (gene/pseudogene))
- PVR (PVR cell adhesion molecule)
- SLC1A4 (solute carrier family 1 member 4)
- SNTB2 (syntrophin beta 2)
- STAMBP (STAM binding protein)
- TEAD3 (TEA domain transcription factor 3)
- TRPV6 (transient receptor potential cation channel subfamily V member 6)
- UBR5 (ubiquitin protein ligase E3 component n-recognin 5)
- YRDC (yrdC N6-threonylcarbamoyltransferase domain containing)
